Gene set: NEK6 knockdown 96h HT29
Species: Homo sapiens
Database: Enrichr library L1000 Kinase and GPCR Perturbations
Set type: genes differentially expressed after knockdown, knockout, mutation or overexpression of the named gene
Resource: https://clue.io/

Up-regulated or higher (300):
ACOX3 SGK2 IL10RB PDCD11 CLCN7 DCAF8 MOGAT2 LOC100130354 SLC25A16 NHERF4 CTDSPL FGD1 CACNB2 TNP2 FCAR C9orf40 PRKD1 PTPN14 GTPBP10 ATP1B4 MAPK4 NFKB2 POLDIP2 OBSL1 CEND1
C14orf93 EVA1B KAT6A GFI1 HTR2A MFSD12 TNNT1 PHKG2 ANP32A SLC38A1 SLC4A3 OR5I1 DOCK9 EPHB1 ZBTB7B NECTIN1 ARL15 B4GALT1 MYH13 SHMT1 AVPR1A MMP12 ABCA3 RASAL1 BPESC1
SLC12A6 CRACDL ICAM5 KCNIP2 KDM4C EMILIN2 HTR4 HNRNPF PPP2R5A CTDP1 ASMTL-AS1 PKIG NADK SPSB3 SORBS3 TMEM143 RNF13 PRKACA ARHGEF11 ADTRP PPP1R37 EPB42 CLDN14 MPZL2 BAX
MAP1A CRHR1 LBX1 LAMB4 SNAP23 INKA2 GK OCLM SYNE3 GCDH CCDC144A H2BC3 RAMP2 ATP6AP1 ARSD H3-4 HLA-DRB4 NEU2 TRAPPC9 MYCT1 WDR7 LZTS3 MAP2K6 PCBP2 UBA7
ROM1 PCCA DYRK3 DOK4 NR1H3 BTF3P11 MTMR3 PNPLA3 FLG ANKLE2 KRT9 RASGRP3 CCDC134 AMDHD2 CASP5 UBXN2B DPYSL4 TREX1 DESI1 CTAG2 INPP5J POF1B MRPS18A OTUD7B GABBR1
CABP1 CSH2 CBX5 ADH1C ART4 SEL1L MRPS18C PACS1 PAFAH1B2 LINC00328 SQLE HES2 NRDE2 CMAS CST4 GALR1 SHC1 TPP2 NCKAP1 YWHAZ QTRT1 DOCK5 CDKN2D SARDH TJAP1
DRICH1 SBNO2 CCL24 AFF2 NDRG3 GK3 UCHL5 APOBEC3A PRR14L CRX GART HNF1B SAMD14 FANCE TSEN2 XYLB KANK3 ABI1 FBXO24 PIP COPS5 ELOC TASP1 IL26 TTC38
COL4A3 PID1 TPCN1 GPT ZNF771 SCN8A HAX1 BSG CSH1 DNAH9 HAGH RAD52 FN3K GP9 DOT1L FOSL2 H6PD KCNJ9 DHX38 FLT1 TRIP11 CBLB ACADL VILL ZNF484
RAPGEF4 NUP62CL EEA1 KLHL1 GIGYF2 ZNF195 NFATC4 RXFP3 THSD4 PLA2R1 CAMK4 ADAMTS13 SERPINB8 PIP5K1C CYLC1 VHL TTC12 GTF2A1 COQ9 HCRTR1 CDKL1 CCAR2 COLGALT1 ETV2 TCF25
ITGA2B CSHL1 MICALL1 KCNQ1DN ZNF440 CERNA1 TMEM40 GPRC5B APH1A PTGER3 CPLX2 SOX18 TREH CLSTN3 MISP MAD1L1 EPB41L1 TBC1D2B XPNPEP2 NR2C2 ALX1 NOL12 SDK2 MIPEP FUT5
M6PR TOMM70 ADAM15 SLC28A2 DVL1 TAL1 CES3 TAF6L CFAP43 KMT2D HHEX NPHP4 WNT5A CHTOP CAPN15 RFXAP ZSCAN18 MSN ZHX3 GRID2 ZSCAN26 HNF1A FAM76A OCM2 SH3GLB2
DPY19L1P1 ABCC5 ITM2C MAP2K5 TERT GLYR1 APOL2 EMC2 SLC22A2 PEX5 FKBP14 NF2 TCTN1 SMIM2 CRYBB2 SHFL SNW1 PDCD1 RLN1 MORN1 KRAS DKFZP434A062 THAP3 GM2A CXCR2

Down-regulated or lower (300):
CTRL, MACF1, RPL19, POU2F1, RPL21, DSTNP2, RRH, ABAT, MIF, DCTN3, GDF2, NENF, ZNF711, ARHGAP11A, RPL27, OR12D2, RPL12, SLC9D1, TTLL5, IMPDH1, MALT1, WWC3, SPINT3, NASP, DCLRE1B,
RPL35A, C12orf43, MTNR1B, LY6G6E, ELF2, RPL34, CFL1, TMEM59L, HINT1, TIMP3, RPS24, TUBA1C, DSN1, SMARCD1, KDM5B, MAB21L1, RPL32, EEF1B2, MEN1, RPA1, SOS2, GABPB1-IT1, ATP6V0E1, GIPR, NRL,
ATP5F1A, OR1F1, MRPL52, U2AF2, MAD2L1, PRAMEF11, FGD2, NIF3L1, SETD3, PIGF, CNTFR, QPRT, TAFAZZIN, TFIP11, APC, PCDH11Y, GATA1, TBL1Y, HYDIN, AMELY, URGCP, UNC119, ATP5PF, ZDHHC14, PGM1,
CYP2R1, GNB3, AAK1, SLC14A2, MLXIPL, RPS15A, ACKR2, NAA35, MED23, STN1, CBLL1, DNAJC15, GOLGA1, ADAM20, FUS, KLHL18, GNAS, STMN1, TBX2, ANGEL1, ZNF614, SAC3D1, TUBA1B, PSMA3, OSGEPL1,
NUDT18, SECISBP2, LRP1B, SPPL2B, RAB3D, LCN1, ZDHHC6, ECD, ART3, RPL7A, RPL10L, MGAT4A, RPS7, CAD, AP2M1, PLXNA3, FHL3, PLEKHM2, RNF113A, SAA3P, MARCHF5, ERP44, RAB28, NDRG4, SNX5,
RBMS3, MSX1, KMT2A, SPN, MFAP4, HLA-DOA, H3-3B, LAIR2, SIRT3, TBCE, PPP2R2A, REPS1, UBE2D2, POLD4, NTN3, HNRNPU, DAG1, CHRNE, ZBTB39, OR7E14P, ZNF235, RPS13, DCAF4, TK2, RPS20,
MED31, RPS29, URM1, DRP2, CD300A, SEC61A1, DIAPH1, SCAND2P, GATA3, RPS27, CHRNA5, SH2B1, NOS1, RAB6A, PARVB, CDC14A, NCAM2, KCNE1, PAX9, SMCHD1, MIA3, FH, PMFBP1, PKNOX2, RUNX2,
CASP9, INSL6, IGHMBP2, ZNF408, FEV, STAU1, MGAT1, PRKAR2A, BLMH, ZNF202, C2orf68, VLDLR, TEAD3, FLJ13224, ATP5PO, MTOR, TMEM158, NAA40, ARHGEF40, PRSS3, ATP8A1, PHLDA1, CD33, FSTL1, RPL9,
LOC100129250, HMGN2, ENO2, PBRM1, ZNF473, IPCEF1, ERC2-IT1, BCORL1, PLPPR2, ZCCHC8, SPEN, ZNF669, CAST, TMEM70, HLA-G, PLCB2, ROPN1B, UCP3, CD38, RUNX1, RPL24, ZNF551, RHOD, PIMREG, SGSM2,
GNB2, PML, PRDM14, ARR3, TRIM17, MTR, CHST7, RNF185, TIMM9, SLC25A38, INE1, ISOC2, KRT37, RPL23A, EXOC6B, MYOZ1, TUB, RPS12, REEP5, SNX29, PIGH, EXOC2, MAST1, COG2, SAMD4A,
ZNF222, KIAA0087, RPS10, GALT, CLSTN1, CYREN, GPATCH4, MYL12A, HLA-E, AURKC, UCKL1, EDA2R, WNT10B, PNP, LRRFIP1, OR52A1, EIF1, GINS3, HTR1F, GPX3, RSRC2, ZNF783, IFNA10, RIC8B, PLSCR3,
DHX57, NKX2-8, TMEM131, CDADC1, FBXO3, SGF29, SLC9A1, TUBA3D, HSP90B1, EEF1G, MRPL57, LOC92249, GPN1, SYNGR4, NUDT7, VPS4A, TUBA4A, LOC647070, RTN4, TPT1, KIF1C, EEF1A1, COMMD9, IMMT, MED14
